Gene list: BRD-K13309514
Species: Homo sapiens
Database: Harmonizome dataset LINCS L1000 CMAP Chemical Perturbation Consensus Signatures
Set type: small molecule perturbation
Association: gene-small molecule associations by differential expression of gene following small molecule perturbation
Measurement: gene expression by L1000 assay

Increased expression (305):
RPL28, SPHK2, MBOAT7, VRK3, VEGFB, SLC29A3, ATOH1, RPS6, TNFRSF11A, RENBP, GPR137, SLC25A1, RPL6, CS, GDPD2, PAMR1, KIF5C, APOE, ATP13A2, MCOLN3, B3GNT4, EIF4A1, KDELR1, SV2A, MYBL2,
RAPGEFL1, GPX4, HIF3A, PTEN, TM7SF2, PRKAR2B, CHP2, EEF2, NDRG4, CEBPA, UBE2M, FOXH1, CBFA2T3, SLC6A8, ADTRP, GIT1, WHRN, RNPEPL1, KCNK12, OCRL, ZFYVE9, IGSF1, PCSK1N, PCBP3, INTS11,
DGAT1, RPL13, UAP1L1, PPP2R1A, NELL2, BICRA, REEP2, DNM2, PYCARD, TSNAXIP1, KCNQ3, DBP, RIMS3, PLXNA3, CDHR2, NLRP2, RNF208, SNN, FSD1, SNPH, MYH7B, BAIAP3, EPS15L1, ELK1, SERTAD3,
MAZ, ARHGAP44, TRIM28, FTL, GPR50, PTOV1, SFMBT1, TAOK2, RNF41, ATP6V0D1, IRF3, AP2S1, ATP2B3, FKBP1B, ACSBG1, MED9, DGKQ, PAK3, ZNF250, CNNM2, ZSCAN5A, DMTN, ITPKA, HLA-DOA, CHGA,
ARF5, ARHGAP33, HPS1, PIP5K1A, CLTB, PDE6D, MARCHF2, MTF2, ZBTB48, NRCAM, RHOF, SYP, RUVBL2, PHLPP2, FBXL18, SBF1, ATP5F1B, STK25, FAM53B, SLC8B1, LIG1, PIERCE1, CASZ1, AP3B2, SSUH2,
P2RX2, TPSG1, DOC2A, SYT5, PLEKHM2, PSAP, SOD1, SLC8A2, DOLPP1, EPHA1, BSG, POU5F1B, EIF5A, SERHL2, PIP5K1C, MAP2K2, TUBB3, POLD1, LZTR1, WNT4, RNF2, PIEZO1, IQCE, DOCK3, SSBP3,
CD44, SACK1E, ERF, OAZ1, DUSP8, VILL, OAT, AAMP, NT5DC2, LYPD3, NHLH1, UROS, KIAA0513, SCARB1, TRAK1, UBE2G2, RNF186, RNASET2, IRF2BP1, RFX2, PLCH2, HNF4G, LIPE, CNOT3, KCNA4,
POR, KIF22, CAMKMT, BTNL3, FBXO46, PPP2R2D, GNB1, GSK3A, GRIK5, DBNDD1, GDPD3, EEF1A2, TNFRSF21, KPTN, SULT4A1, CREB3, ATP1A3, CHRNB1, CLEC16A, CENPBD2P, HSPB1, RPL13A, LYZ, CCNJ, PTCH2,
ADAMTS13, KDM4B, TCIRG1, KCNJ6, CD74, FOXN3, SCAMP5, SPACA9, TUBB4B, CPEB1, CFAP410, MEX3D, TOM1L2, ATP5MF, CXCR4, PCNT, TGFB1, TMEM151B, PRAF2, LIMK1, GRN, BTBD2, LOC202181, CA11, CAPN9,
ZCCHC2, CHMP4A, PRKAR2A, MAP3K10, RABAC1, CDK16, NCAPH, AHSP, KEL, DHRS12, STAP2, ZNF394, ZNF556, ABR, PHYHIP, GH1, CA5BP1, CAMK1, MANBA, THOP1, NAPA, POU5F1P3, BLTP2, NRXN1, AJAP1,
ELAPOR1, ZCWPW1, ZBTB39, ST6GALNAC4, CSF1R, SYMPK, ZNF551, DEAF1, PPP1R15A, SYT2, TPI1, ERAL1, CCL17, SERPINB8, CAMK2B, USP11, KLK12, ADORA1, DNAAF5, SIPA1L3, CLIC3, DIO2, VSIG10, LSR, NEURL1,
KIR3DL3, PRMT1, GCK, HNRNPUL2, DXO, TUBA8, APLP1, CLCA1, ZNF446, KCTD15, FABP7, GPA33, TIMP2, CAPN10, NKX2-5, RND1, NSMF, CNNM3, COPS7B, GET1, TMEM160, ACADS, PNMA2, PPDPF, MREG,
RHOB, AKR1B1, CLPTM1, RNF123, BEST2

Decreased expression (286):
TPM1, KIF26B, LPAR2, GADD45A, SPP2, PLSCR2, FAM66D, CCDC144A, MET, LECT2, NEK1, AFM, TMOD2, NRG1, SPTLC3, CCL16, HTR2C, DDX1, SNAI2, CYLC2, GPR75, SERPING1, HOXA2, APOOL, NABP1,
NDUFA6, THBS2, GYS2, POP4, CYSLTR1, MASP2, HAS2, ADAM9, SLCO1B1, CLSPN, SLC35B1, ACTR10, KISS1, PTGIS, KNL1, ZNF81, CSN2, APOF, SAA3P, C6, ITIH4, EMC7, F9, COPS4, GRHPR,
LPA, ACAN, OR1E1, BTN1A1, EXOC6B, UNC5C, CYP39A1, EIF3E, UTP11, HGFAC, UFSP2, LAMB1, CYP2B6, TNIP3, SLC10A1, GNGT1, RAD21L1, CFH, USH2A, ZNF80, SLC4A1AP, PPEF2, BGN, FGB, BCHE,
HMGXB4, PSMA2, KCNH6, NR1I3, ATP13A3, FRMD4B, PDHA2, ELOB, LALBA, FRG1, PAX4, GP6, PSMA3, POPDC2, COMMD3, KERA, PDCD10, RAP1A, MANSC1, SNW1, YIPF4, NOX3, LAPTM4B, UBASH3A, PPP1CB,
C8A, SOX30, FGF20, NUP42, KRT34, NEDD4, LRP6, PFDN2, MTIF2, PAM, HAO1, MUC1, PSMA7, LMO7, ECT2, CAPZA1, MRAP, NEMF, IFI16, ERBIN, RBX1, EN1, MS4A1, RTRAF, CTCF,
BICC1, RRP15, CLEC4E, MAGOHB, MTMR7, ADAM8, UTP18, CRNKL1, TASL, PDGFC, EOLA2-DT, YTHDC2, ABI3BP, FSCN3, ATP5PB, LINC00588, EMILIN2, CYP2E1, FCAR, ADH1A, EPPIN, PITPNB, CCDC90B, H2BC5, CFHR4,
PPWD1, VGLL3, BMI1, SLC22A1, LRPAP1, PON1, CYP4A11, CDC5L, CTAGE9, HTATSF1, METTL18, GPN1, SPATA6L, ZNF814, F13B, FNTA, PTGS2, RARS1, FAM114A2, PIWIL1, COIL, DERA, IL1A, PROX1, MYH11,
PIGK, CRISP2, GABRR2, CYP2C8, PCDH11X, GHR, AIPL1, MAML3, SEMA3A, KNG1, FAM13C, PPP1R8, RTCB, CFHR2, LUC7L2, NIN, PRDX4, GCKR, NSA2, MS4A2, CYTL1, RS1, FCGR2A, IL16, OPRM1,
MRPL48, CFHR5, C9orf78, ZNF492, ARL15, MCM3, CDC123, MTREX, CRYGB, SP140, VTN, PLS3, CCL7, STMN1, KCNJ8, SOCS5, ITGA9, SLCO2B1, F12, GTF2A2, PTPRC, CYP2C9, TEX12, SNRPG, GML,
TNFRSF8, ARF6, KRTAP2-4, HERC4, OLR1, MORC1, BCAS2, OTOR, CSNK1G3, SH2D4A, CTBS, COX7C, CORIN, MCF2L2, GMFB, CFAP68, NEB, GALE, ELK3, KCNB2, RERGL, C2orf68, RNPS1, ESF1, TIMP3,
ANGPTL3, RGS13, CDKN2AIP, IL9R, CYP7A1, CCDC198, ARHGAP24, TXNDC15, SHBG, CCDC102B, AMPD1, TAF13, AZI2, CYP1A2, GOT2, APCS, CCR5, HERC3, C4BPA, SNRPB2, SLC27A5, MRPL22, F11, CCL21, C8B,
CMPK1, DKK2, ADCY10, POLR2J4, EHHADH, ZNF613, MAP4K5, ZMYM6, KTN1, CHMP3, SSX7
